Gene list: Elimusertib hydrochloride_HOP62
Species: Homo sapiens
Database: Harmonizome dataset Tahoe Therapeutics Tahoe 100M Perturbation Atlas
Description: Elimusertib hydrochloride perturbation in HOP62 cell line (Tahoe Therapeutics)
Set type: drug perturbation
Association: gene-drug perturbation associations by differential expression of gene following drug perturbation
Measurement: gene expression by RNA-seq

Increased expression (100):
VIM, PLOD2, COL5A1, HSP90B1, SERPINE1, SEPTIN9, PLEC, MYH9, CANX, SMAD3, AKAP12, HNRNPA1, PPP1R15A, PCBP3, P4HB, P4HA1, VEGFA, ERRFI1, FLNA, PABPC1, TNS1, SLC2A3, CRIM1, LRRFIP1, MYOF,
LOX, PDIA4, UACA, AHNAK, GNPDA1, CALR, BACE2, HDLBP, P4HA2, SPTAN1, L1CAM, PFKFB4, DSPP, RPS4X, DOCK5, TRAM2, HSPA8, LIMCH1, NPM1, EEF2, NCOR2, TTC3, HSPA5, COL6A1, IQGAP1,
NAV1, IGFBP3, SLIT2, G0S2, KCNMA1, ANGPTL4, SPTBN1, RND3, ADM, MT1E, EPAS1, NFATC2, SLC6A6, RBMS3, LOXL2, IRS2, MLPH, NR2F2, EEF1G, COL4A2, LMNA, RHBDF2, GRIK4, NAV2, HLA-E,
ZNF395, EIF1, ETS1, FAM219A, PMEPA1, GYS1, ATP2B1, HIVEP2, GPC5, CAPN2, INTS6, GNB1, ARFGEF3, GRAMD1B, ZSWIM6, MBNL2, RABGEF1, S100A10, PIEZO1, PFKP, CEP250, LAMB3, ARRDC3, EHBP1L1, BNIP3L

Decreased expression (100):
- FTL (ferritin light chain)
- SPARC (secreted protein acidic and cysteine rich)
- IGF2 (insulin like growth factor 2)
- EXT1 (exostosin glycosyltransferase 1)
- NDRG1 (N-myc downstream regulated 1)
- EGR1 (early growth response 1)
- RFX8 (regulatory factor X8)
- GLIS3 (GLIS family zinc finger 3)
- CDH13 (cadherin 13)
- HMGA2 (high mobility group AT-hook 2)
- CD44 (CD44 molecule (IN blood group))
- ELL2 (elongation factor for RNA polymerase II 2)
- FN1 (fibronectin 1)
- GAPDH (glyceraldehyde-3-phosphate dehydrogenase)
- ACTG1 (actin gamma 1)
- TGFBI (transforming growth factor beta induced)
- ASPH (aspartate beta-hydroxylase)
- ITGB1 (integrin subunit beta 1)
- TMSB10 (thymosin beta 10)
- DCBLD2 (discoidin, CUB and LCCL domain containing 2)
- STC1 (stanniocalcin 1)
- APBB2 (amyloid beta precursor protein binding family B member 2)
- NALF1 (NALCN channel auxiliary factor 1)
- CDCP1 (CUB domain containing protein 1)
- SCD (stearoyl-CoA desaturase)
- PPFIBP1 (PPFIB scaffold protein 1)
- MAP4K4 (mitogen-activated protein kinase kinase kinase kinase 4)
- PHLDA1 (pleckstrin homology like domain family A member 1)
- FMN1 (formin 1)
- CADM1 (cell adhesion molecule 1)
- CYP1B1 (cytochrome P450 family 1 subfamily B member 1)
- JARID2 (jumonji and AT-rich interaction domain containing 2)
- RTN4 (reticulon 4)
- IER3 (immediate early response 3)
- UBE2E2 (ubiquitin conjugating enzyme E2 E2)
- ENO2 (enolase 2)
- SBF2 (SET binding factor 2)
- RPL37A (ribosomal protein L37a)
- TENM2 (teneurin transmembrane protein 2)
- SIPA1L3 (signal induced proliferation associated 1 like 3)
- IL1RAPL1 (interleukin 1 receptor accessory protein like 1)
- ZFAND3 (zinc finger AN1-type containing 3)
- SMC4 (structural maintenance of chromosomes 4)
- DIAPH2 (diaphanous related formin 2)
- ANTXR2 (ANTXR cell adhesion molecule 2)
- PTPN12 (protein tyrosine phosphatase non-receptor type 12)
- CENPF (centromere protein F)
- RASSF8 (Ras association domain family member 8)
- TOP2A (DNA topoisomerase II alpha)
- CCDC91 (coiled-coil domain containing 91)
- CLMP (CXADR like cell adhesion molecule)
- EDIL3 (EGF like and discoidin domains 3)
- VMP1 (vacuole membrane protein 1)
- ANKRD12 (ankyrin repeat domain 12)
- SPOCK1 (SPARC (osteonectin), cwcv and kazal like domains proteoglycan 1)
- WDFY2 (WD repeat and FYVE domain containing 2)
- RPS19 (ribosomal protein S19)
- VDAC1 (voltage dependent anion channel 1)
- SPRED2 (sprouty related EVH1 domain containing 2)
- HIPK2 (homeodomain interacting protein kinase 2)
- WSB1 (WD repeat and SOCS box containing 1)
- TXNRD1 (thioredoxin reductase 1)
- LPP (LIM domain containing preferred translocation partner in lipoma)
- KPNA4 (karyopherin subunit alpha 4)
- POTEF (POTE ankyrin domain family member F)
- PRRC2C (proline rich coiled-coil 2C)
- FRMD4A (FERM domain containing 4A)
- TUBB6 (tubulin beta 6 class V)
- DLG1 (discs large MAGUK scaffold protein 1)
- RPLP2 (ribosomal protein lateral stalk subunit P2)
- LUC7L3 (LUC7 like 3 pre-mRNA splicing factor)
- IL1B (interleukin 1 beta)
- RAB7A (RAB7A, member RAS oncogene family)
- ZMYND8 (zinc finger MYND-type containing 8)
- SPRY4 (sprouty RTK signaling antagonist 4)
- ENO1 (enolase 1)
- BRIP1 (BRCA1 interacting DNA helicase 1)
- ITGA2 (integrin subunit alpha 2)
- SPAG9 (sperm associated antigen 9)
- PTK2 (protein tyrosine kinase 2)
- RUNX2 (RUNX family transcription factor 2)
- MSN (moesin)
- TEAD1 (TEA domain transcription factor 1)
- AP3B1 (adaptor related protein complex 3 subunit beta 1)
- RPL35A (ribosomal protein L35a)
- WDR45B (WD repeat domain 45B)
- CD109 (CD109 molecule)
- TIMP1 (TIMP metallopeptidase inhibitor 1)
- ARPC2 (actin related protein 2/3 complex subunit 2)
- LOC112694756 (uncharaterized LOC112694756)
- COL1A1 (collagen type I alpha 1 chain)
- RICTOR (RPTOR independent companion of MTOR complex 2)
- PLEKHA5 (pleckstrin homology domain containing A5)
- DTNA (dystrobrevin alpha)
- USP3 (ubiquitin specific peptidase 3)
- DNMBP (dynamin binding protein)
- TANC2 (tetratricopeptide repeat, ankyrin repeat and coiled-coil containing 2)
- RBM39 (RNA binding motif protein 39)
- ATP13A3 (ATPase 13A3)
- ZEB1 (zinc finger E-box binding homeobox 1)
